AE-36-TF52_0.1uM
Homo sapiens, Harmonizome dataset NIBR DRUG-seq U2OS MoA Box Gene Expression Profiles

Dose=0.1uM, 3-(2,7-Dimethoxyacridin-9-ylthio)propan-1-amine, Serine/Threonine Kinase Haspin (Gsg2) Inhibitors;Dual-Specificity Tyrosine-(Y)-Phosphorylation Regulated Kinase 2 (DYRK2) Inhibitors targeting DYRK3, DYRK2, HASPIN (Novartis, 53390843)

Link: https://pubchem.ncbi.nlm.nih.gov/compound/53390843
Set type: drug perturbation
Association: gene-drug perturbation associations by differential expression of gene following drug perturbation
Measurement: gene expression by RNA-seq

Increased expression (15):
LSM7, CUTA, FAU, ARHGAP40, RPL18A, TMPRSS2, RPL37A, RPS29, RPS7, RPL38, POLR2L, COX7C, RPLP2, NDUFA11, S100A6

Decreased expression (21):
- GM2A (ganglioside GM2 activator)
- DELE1 (DAP3 binding cell death enhancer 1)
- UPF1 (UPF1 RNA helicase and ATPase)
- RSAD1 (radical S-adenosyl methionine domain containing 1)
- PRKAR1A (protein kinase cAMP-dependent type I regulatory subunit alpha)
- C19orf12 (chromosome 19 open reading frame 12)
- ANKRD11 (ankyrin repeat domain 11)
- DHRS2 (dehydrogenase/reductase 2)
- RBBP5 (RB binding protein 5, histone lysine methyltransferase complex subunit)
- DUSP12 (dual specificity phosphatase 12)
- SRRM2 (serine/arginine repetitive matrix 2)
- SMUG1 (single-strand-selective monofunctional uracil-DNA glycosylase 1)
- ATP6AP1 (ATPase H+ transporting accessory protein 1)
- APLP2 (amyloid beta precursor like protein 2)
- SLC37A4 (solute carrier family 37 member 4)
- SPAG7 (sperm associated antigen 7)
- SLC66A2 (solute carrier family 66 member 2)
- YKT6 (YKT6 vesicular SNARE protein)
- ADIPOR1 (adiponectin receptor 1)
- TAOK2 (TAO kinase 2)
- PMVK (phosphomevalonate kinase)
